Gene set: BA-30-VU53_0.1uM
Species: Homo sapiens
Database: Harmonizome dataset NIBR DRUG-seq U2OS MoA Box Gene Expression Profiles
Description: Dose=0.1uM (Novartis)
Set type: drug perturbation
Association: gene-drug perturbation associations by differential expression of gene following drug perturbation
Measurement: gene expression by RNA-seq

Increased expression (5):
VAPA PRRX2 MYH6 PRR20G SYNGAP1
